Gene set: Reprograms End-Stage Heart Failure GSE123976 1
Species: Homo sapiens
Database: Enrichr library RNAseq Automatic GEO Signatures Human
Study: GSE123976
Set type: genes differentially expressed between conditions of a GEO RNA-seq study

Up-regulated or higher (250):
PRDX1, ST8SIA6, ART3, STEAP4, MRC1, VRK2, LCN10, H3C2, RRM2P3, CD38, ASAH1, BMAL1, SLAMF1, TEAD2, MAN2B1, PLA2G2A, MS4A6A, BCL6, RP11-846F4.6, CD163, POM121L9P, KIAA0040, RP11-548K23.11, F8, ANLN,
C1QB, VIT, CLEC10A, ST3GAL5, H2BC9, HSP90AB2P, MTND2P28, CHRDL2, VSIG4, IFITM3, RAB1B, AMD1, DLGAP5, TNFRSF11A, STK26, HEATR5B, RNASE1, ADORA3, FPR3, SAMHD1, GNMT, HLA-C, PIM1, MOCS2, NID1,
MPZ, H1-3, TMEM69, SORCS1, C1QC, S100A11, ST6GALNAC1, GRB14, H1-5, TUBB, EIF4EBP1, FCN3, SLA, DBI, CCR1, RP11-574E24.3, CEP85L, CCL11, PUDP, ITPRID2, PPP1R11, MTRNR2L13, H2AC14, TMEM123, TOP2A,
ITGAM, IL6ST, MNDA, CALCOCO2, ELK4, SERPINA3, PPP1CC, MTND1P23, ALOX5AP, AC004381.8, KLHL41, SNCG, NCKAP1L, ANO5, FER1L6, CENPF, GADD45B, BLM, SELENBP1, CD68, PRELID2, NDRG2, IL33R, ZC4H2, H3C8,
TLR2, TYROBP, S100A9, CYYR1, TEK, PHACTR3, TAB2, HMGN2P6, GPIHBP1, MT-ATP8, HMGCS2, ST6GALNAC3, ATP6V1C2, BLOC1S5-TXNDC5, RP5-1187M17.10, CALR, MFF, CHL1, NRM, HERC2P2, HCK, NAMPT, RP11-1113L8.6, TUBG1, RBM47,
GRXCR2, CHAC2, PEDS1-UBE2V1, GIMAP4, S100A8, SHISA4, OLFM4, IFITM2, RP11-461G12.2, FGF7, GSTM4, CCDC69, KLHL32, METAP1, S1PR3, CNN1, CD36, SH3RF2, ITGB2, CCR2, ADH1A, SIGLEC9, RNASE2, IFI30, SASH3,
TGFBR2, CFP, ADGRF5, VEGFD, CLEC7A, PPP1R1A, P4HA1, TCN2, RNASE6, MARCHF1, MTRNR2L7, GPX3, ALPL, ZFX, ITGB1P1, LYZ, AK3, IFI27, SACK1A, KDR, PSME1, MTRNR2L3, HECA, MTRNR2L5, COX4I2,
FABP4, F13A1, HSPB3, HMOX1, TPRKB, CYBB, PRXL2A, COX17, RNF144B, RP11-381O7.3, SLC31A2, TUBA3E, MTCO2P12, GFRA1, SRGN, PLA1A, TUBB4B, C1orf162, REV1, NFXL1, MYH6, MRPL33, CARD6, LAD1, LAPTM5,
LDB2, TFEC, F5, LYVE1, FCGBP, CD14, MKI67, LPCAT4, LCP1, CCR9, MTUS2, CEMIP2, MYL3, CD34, FUNDC2, AKAP19, C3, AZGP1, MYOT, TUBA1B, FCER1G, TRBC2, SPARCL1, ZNF143, MTND4P35,
NCAPG, FPR1, CACNA1E, MIA2, H2AC13, NCF4, FCGR3A, GLUL, CDK2, SEPTIN4, TGFBR3, LILRB4, RARRES1, KLHL23, NSG1, PLEK, AGFG1, CDK1, LSAMP, AC005351.1, RP11-61N20.3, TMEM38B, CEP55, C1QA, DPY19L1

Down-regulated or lower (250):
ABCG2, ABHD2, ABTB1, AC011330.5, AC112229.1, ACE, ACOT4, ADNP2, AF011889.5, AFF3, AGBL2, AKAP17A, ALDOB, AMY2B, ANKRD11, ANKRD20A1, ANOS2P, AP000769.1, AP3M2, APTX, ARHGAP1, ARHGAP24, ARID4A, ARMC5, ARRDC3,
ATOSA, AZIN1, BACH2, BBS5, BCL2, BRSK1, CARNS1, CATSPER2P1, CCDC80, CCND1, CCNL2, CD24, CDC14B, CDKL3, CDY4P, CFAP263, CLTCL1, CNKSR2, CNTN4, COL4A5, COLGALT2, CRY2, CRYM, DACT3, DDX3Y,
DDX51, DENND6B, DIPK1C, DNAAF9, DOC2B, DOK6, DUXAP9, EDA2R, EHMT2, EIF1AY, EP400, EXT1, FAM117B, FAM120AOS, FAM120B, FAM169A, FAT1, FBF1, FBXO32, FDPSP7, FLCN, FOXK1, FSD1L, FUS, FZD7,
GAB3, GABPB2, GAL3ST3, GATA6, GJA3, GOLGA6L5P, GPCPD1, H4C12, HDAC4, HEG1, HID1, HIVEP2, HMCN2, HMGN1, HMGN2, HNRNPUL2, HTR1D, HTRA1, IGF1R, INAFM1, INPP4B, INTS3, ISY1-RAB43, ITIH5, KATNAL1,
KATNIP, KCNC4, KCNMB2, KDM2B, KDM4A, KDM5D, KIF13A, KRT18P59, LENG8, LMBR1L, LMTK2, LRRC37A17P, LTBP2, LTBP3, LTBP4, MAFK, MAN2C1, MBTD1, MCAM, MED17, METTL21EP, METTL25, MICAL2, MLXIP, MME,
MPHOSPH8, MSH3, MSS51, MTURN, MXRA5, MYBL1, MYH10, MYO5B, NAV2, NCR3LG1, NLGN4Y, NOTCH1, NPIPA1, NPPA, NRBP2, NUDT16, NUP62CL, ODC1, OSBPL6, OTUD1, P3H2, P3H3, PAIP1P1, PATZ1, PCSK6,
PER2, PER3, PHLDB2, PHYHIP, PIK3IP1, PKD1, PLCE1, PLEKHA2, PLXNA2, PNPLA7, POLH, POLR2A, POM121L7P, PRKY, PRMT7, PRSS12, PSMA6P1, PTGFRN, PTK6, PTP4A1, PUS1, RABGAP1L, RBM14-RBM4, RGS11, RGS4,
RP11-176H8.1, RP11-327P2.7, RP11-355O1.7, RP11-384K6.6, RP11-52B19.10, RP11-574K11.31, RPL7P21, RPS4Y1, SACS, SEMA5B, SFPQ, SGSM2, SH3PXD2A, SH3RF3, SHB, SLC16A9, SLC25A16, SLC2A3P2, SLC43A2, SLC71A3P, SMIM7, SMOC2, SMPD3, SORL1, SPTAN1,
SPTBN4, ST3GAL6, STX16, TAF1, TBCD, TEF, TENM4, TERF2IP, THAP10, THBS2, THBS4, TNXB, TP53INP1, TRIM7, TRPV1, TSC22D2, TSPAN32, TSPAN9, TTC28, TUBGCP6, TXLNGY, UACA, UBE2Q2P1, UNC5B, USP11,
USP22, USP36, USP9Y, UTY, UVSSA, VAT1L, VIRMA, VSNL1, WIPI1, XG, XPR1, YPEL1, YPEL2, ZBTB45P2, ZFY, ZKSCAN1, ZNF316, ZNF433, ZNF441, ZNF516, ZNF544, ZNF763, ZNF844, ZSCAN18, ZSWIM4
